Organism: Homo sapiens
Source: Enrichr library LINCS L1000 Chem Pert
Set type: genes differentially expressed after treatment with a drug or compound
Resource: https://clue.io/

Up-regulated or higher (55):
ADH5, ENPP1, ADCY2, AMACR, ANXA2P2, TBC1D31, GREM2, TRIM13, ARID4B, ENTREP3, GAR1, PTK2B, FERMT2, WSB1, ACSF2, GAPDH, ESR1, NVL, CUL9, ABCF2, CLEC4A, C2CD5, CAPN10, SMNDC1, CAPG,
CRYZ, GOLGA2, KRT31, SORBS3, DCAF11, NPRL3, FUBP1, ANK1, MVB12B, IPO9, HLA-DRA, BHLHE40, INVS, ASRGL1, GPER1, CACNA1G, EI24, PROS1, CEP76, DEFB1, RNF34, NCK2, HNRNPH2, CBLL1, GRIK1,
FRMPD1, AKAP13, KCNK5, ENDOU, ATN1

Down-regulated or lower (28):
ALDOA ARHGAP28 BSPRY CA12 CADM4 CLEC1B COL18A1 COX7C CPA2 CREBL2 CYLD DDX27 DNAJC1 EED ESRRA F8 FKBP4 FNBP1 GGTLC2 GRIA3 HSPH1 ICAM3 KLHL21 MELK MTCL1
NR2E3 SESN1 TUBB6

Gene list: CPC006 MCF7 6H-temsirolimus [ci779]-10.0
